Gene list: CRCGN017_MCF10A.WT.HP_24H:C02
Species: Homo sapiens
Database: Harmonizome dataset Carcinogenome Chemical Perturbation Carcinogenicity Signatures
Description: 3,3'-diindolylmethane 33.33 um perturbation at 24 h in MCF10A.WT.HP (Carcinogenome)
Set type: small molecule perturbation
Association: gene-small molecule perturbation associations by differential expression of gene following small molecule perturbation
Measurement: gene expression by L1000 assay

Increased expression (280):
PTGS2 GLRX SSBP2 SLC27A3 ABHD6 MAMLD1 GARRE1 CHIC2 RAI14 PPOX ADGRG1 RAP1GAP CRELD2 DFFA MSRA KLHDC2 WASHC5 TIMM17B COL11A1 TRIB3 IL4R RIPPLY3 SNAP29 ETAA1 STX4
NIT1 SMIM40 IL1B TIMP2 GNG13 MGAT4C PRND ACAA1 CERK ZNF492 ZNF493 ARL15 TESK1 SALL2 MTM1 MMP2 CNTN5 ZNF74 ASGR1 PCDHB8 SLC7A2 MYEF2 MLLT11 ZBTB3 ZNF682
PPIAL4H RGCC SLC1A6 MSTN GP5 UGDH AFAP1 HMGA2 NKX3-2 FAABTP WDR19 ARMCX5-GPRASP2 E2F5 AP4E1 SORCS3 SPRED2 SNX13 TRMT9B RAG2 ZNF214 USH2A CEP97 TMOD2 FCHO1 CRB1
CACNG3 CHAC1 LY96 SSX1 TEX12 IKZF3 FEZF2 TRIM49B GPRASP1 PPEF2 FUT1 OR2W1 ZNF132 MYL9 SCN9A UBE2L6 RAVER2 ANGPTL8 ARMCX2 TAS2R8 ZNF780B SEMG2 ELOVL4 CYP2C19 FAM114A1
NGRN ZIC3 RAB31 ZKSCAN4 SOX3 GEMIN8 LINC02854 RAPGEF4 SLC25A30 OR2B2 SLC27A6 ZNF280D INHBE RHD PBOV1 DNMT3A TERT CACNA2D1 ATP1B4 RGS18 CHN1 DOK5 H1-5 GPR22 PURG
GRB7 F2RL2 IFNA8 TRPC5 ZNF157 TIGD6 FAM13C FRMPD4 DNAJC17 GRIK4 CCDC121 CIAO3 PDE12 GAGE1 GSDMB OR2B6 PTPRB BICDL1 CCDC144A ZNF674 KRTAP9-9 RAB21 BCO1 TRPC3 GPR63
UNC5C SUPV3L1 DKK2 SCARF1 RFX4 RTN1 TAF7L KERA TAF13 IFNA16 GNGT1 DGKE NMBR GOLGA6B GTPBP10 RPS6KA6 MS4A12 VASH1 CA5B ADGRE3 GLRA3 SUSD5 TMSB15B SLC12A5 TIPARP
KLF8 RADX H2BC17 MAPKAPK5 KRT12 JHY PKD2L2 B4GALT3 SLC16A10 FRMPD1 KMT2D TAS2R10 IFNAR1 CNKSR2 LPA ZNF141 MAGEB3 ZNF80 DNAJC28 PEDS1 TAS2R13 PREX2 YIPF4 ATP2A3 TPST2
KCNA1 TANC2 PDE6C EMILIN2 MTMR7 CHST5 TDP2 MAGEA8 POU6F2 ZNF711 GPR50 CTAGE1 DOCK4 PF4V1 CFAP43 ZNF701 ZNF232 TLL1 GNRH1 CCR9 PCDHGA8 KDM4D GJD3 PLGLB2 SEMG1
FAM135A KNL1 RPE65 TKFC FAM204A ADAMTS20 IL18R1 ZNF81 RING1 TCEANC2 PTTG2 IMPG1 GNAZ ZNF154 TSHR PCDH8 CLEC5A TRIM49D2 ZNF549 ARID5B ABCD2 R3HCC1L PPARGC1B CDK14 OR11A1
THAP9 PBX1 FSHR ANO2 PPARA KCNV2 BACH2 ZNF407 IFNA5 DGKI ARID3A ATAD5 CNMD USP27X GABRA3 NPHP1 PPIB SIGLEC6 GAL3ST4 LOC102724560 RAD21L1 ZNF440 GREM1 PRDM13 INSL5
OR12D3 NEUROD1 CYP3A7-CYP3A51P MMP27 NUP62CL

Decreased expression (79):
CD81, IARS2, PUF60, ADRB2, SDHB, RGS2, FABP5, EZH2, SORBS3, SEMA4D, MT2A, SLC25A46, TUBB6, MAPK13, CDC20, BLCAP, STMN1, HOXA5, CASC3, TEX10, FASTKD5, SNX6, WASHC4, KIF20A, PCBD1,
AURKA, TATDN2, RNF220, CD320, PPP2R2A, TP53, PARL, ARL6IP5, ASCC3, RALGDS, GLOD4, EXOSC4, STUB1, ARHGAP10, PRKCD, SETD3, PRMT1, PARP1, USP19, TSPAN4, SLC5A6, YTHDF2, MAPKAPK3, GYS1, LDHD,
PCCB, LOC112694756, BAG3, HACD2, LBR, PDLIM2, NEK7, S100A11, AKAP11, MICU2, GSTP1, SLIRP, ATP1B1, UQCRC1, DDX42, EBNA1BP2, TRIM28, TOP2A, KBTBD11, BACE2, UQCRH, SLC25A36, RNASE7, UFM1, MTPAP,
DNAJB1, TRIAP1, ZDHHC6, SRSF9
